Organism: Homo sapiens
Source: Enrichr library RNAseq Automatic GEO Signatures Human
Set type: genes differentially expressed between conditions of a GEO RNA-seq study

Up-regulated or higher (250):
ZNF32, COL17A1, PMEPA1, MT2A, IGFBP5, DMKN, SELENOH, NAP1L4, RPL24, ATP5MC1, MRPL52, PEAR1, SET, ATF5, RP11-211N8.3, TATDN2, TOMM7, SMKR1, NDUFB2, PRICKLE4, CFAP57, GAR1, U2AF1, MT1E, DUT,
SOD1, PSENEN, NIP7, KRT10, SKI, ST3GAL1, DMAC1, COMMD6, TXNDC15, MRPL33, RPS27A, RNF14, PDCD5, CXCL1, GDAP1, MAGOH, LIMD1, OCIAD2, COXFA4L3, UQCC5, MOK, HMGN1, DDT, ATP5PF, PARL,
TSPAN17, MTRNR2L4, TIMM9, FDXACB1, RPL37A, TJP2, EIF4EBP2, ETS1, CCDC34, RP11-474G23.1, UQCRB, PTK2, SUGT1, MDM2, UQCRH, LCN2, PET100, RPL35A, RRS1, NAA20, COX16, FOXL1, RPL36A, RPL21, EIF5AL1,
ZNF114, STAMBP, MICOS10, OSTC, FERMT1, RFLNB, PIN4, RPLP1, NDUFAF8, SLIRP, SMIM13, ICMT, RPL34, CTNNBIP1, NDUFB6, SRD5A1, RPS17, S100A2, SEC61B, ARL4A, CFAP251, SNRPF, AVL9, ATP5MC3, RP11-176H8.1,
RPS24, LONRF1, COX5A, ATP5ME, RPS21, AC104534.3, HSBP1, TIMM8A, NDUFA1, SMN1, ENOX2, COXFA4, MSMO1, VRK1, COX18, ZNF709, MOCS2, RPL39L, METTL23, S100A6, CDK6, GLE1, PSMB2, RPL31, MTLN,
NADK2, CSKMT, ETV4, CAND1, C7orf25, SNRPE, RPL27A, CTNNAL1, RPL23AP42, CXCL2, RPS12, OST4, SEC61G, ZDHHC20, NDUFAB1, RPS27, LSM8, BIRC2, INHBB, LDAF1, NDUFC2, KGD4, TMEM258, C19orf33, NOP16,
NDUFC1, PDCD7, TRIAP1, MAD2L1, SEM1, ETS2, COPS9, LSM6, BOLA2B, TXNDC17, LTB, FZD8, HOXB13, RBP7, PMS2P4, RPA3, RPL37, MT-ND3, RBM3, RPL22L1, CHCHD10, RPS25, NDUFB1, SAMD4A, CDV3,
RPS29, SOCS2, ZNG1C, ABCB10, RPL9, EBNA1BP2, C18ORF21, RPS27L, NEIL2, UQCRQ, C8orf33, RP11-1035H13.3, NDUFA2, HNRNPA3, PCLAF, HIP1R, PRKAR2A, RPL38, KIF3B, IER3, TRIM7, CMC1, FABP5, COMMD1, ERH,
HSPE1, NDUFS4, PAK1, ZNF730, RPL39, C14orf39, NTSR1, PTPN9, PPP2R1B, TSPAN12, ANKRD33B, RAD23B, RPS13, APOC1, PUDP, PFDN5, TSLIG3B, ROMO1, MRPS9, GTF2H5, MRPS18C, CCN1, LIN37, FAU, HAS3,
FRMD6, CASP7, SLC25A22, KCTD9, GCSH, PFKFB3, GYG1, EEF1B2, NDUFB4, COX6C, COL2A1, PFDN6, ALOXE3, RGPD5, RNF41, TMBIM6, MRPS23, UQCRHL, SLC26A2, MT1X, SERF1B, APLN, CYFIP1, ATP5F1E, MRPL20

Down-regulated or lower (250):
AASS, ABCC1, ABCC5, ABCG2, ABHD4, AC002398.9, AC009950.1, AC023908.1, AC096949.1, ACSL1, ACSS2, ACVR1B, ADIPOR1, ADM, ADORA1, AHCYL2, AL135787.1, ALDH4A1, ALDH7A1, AP003419.11, AQP3, ARHGAP26, ARNT2, ASB9, ASIC1,
ASS1, ATP1A1, ATP1B2, BCAS3, BCL2L11, BHLHE40, BMAL1, BNIP3, C11orf86, C1DP1, CACNA2D1, CACNA2D2, CALD1, CALHM2, CASP4, CAVIN2, CCDC69, CCND1, CDHR1, CDK19, CEMIP, CEMIP2, CHST11, CLDN12, CLDN4,
CLEC2B, CNNM4, CNTNAP1, COL8A2, CPA4, CRLF3, CSPG4, CTD-2287O16.1, DENND5A, DHCR24, DHCR7, DHRS3, DNM1, DOC2B, DPYSL2, DUSP13B, DUSP6, ECE1, EDN2, EEF1A1P5, EGF, EIF3CL, ELF3, ENO2, EPAS1,
EPHA4, EPHB3, FADS2, FAM117A, FAM13B, FBLN5, FER1L4, FLG, FNDC3B, FRAS1, FXYD6, GALNT16, GDF11, GLRX, GNAI1, GNE, GPR162, GPRC5A, GRB10, GTF2IP1, HAP1, HARS1, HEG1, HK2, HLA-DMB,
HSFX1, HTRA1, IFI30, IGF2BP2, INPP5B, INSIG1, ITGA7, KDM5B, KIF3C, KLB, KRT16P1, KRT16P2, LAMA3, LDLR, LGI3, LGR4, LPCAT1, LPIN1, LRIG1, LRP1, LSS, LTBP1, MAP1B, MAP3K3, MAPK1,
MAPT, MBTPS1, MCAM, MEGF9, MFGE8, MGST1, MICB, MPZL2, MVK, MYLIP, NCOA7, NDRG1, NEBL, NIPAL3, NIPAL4, NKX1-2, NMNAT2, NOMO2, NOTCH3, NOVA2, NPC1, OLFML2A, OSMR, P3H1, P4HA1,
PAPSS2, PARP4P2, PCDH1, PCYOX1L, PDE4B, PDZD4, PFKFB4, PGM5, PIGB, PITPNM3, PKD1P5, PLOD2, PLPP3, PNRC1, PPARA, PPFIA4, PPIP5K1, PPM1E, PRUNE2, PTK7, PTPN1, PTPRA, PTPRCAP, PTPRM, RAB6B,
RASD1, REEP1, RIMKLA, RMC1, RNF157, RP11-1012A1.7, RP11-20I23.1, RP11-452G18.2, RP11-475I24.9, RP11-529K1.3, RP13-582O9.6, RPL31P11, RPS23P8, RPS6KA2, RSPO3, RTN1, RYR1, SAMHD1, SCAMP5, SCD, SEMA3E, SEPTIN3, SEPTIN4, SEPTIN6, SGSM1,
SH3PXD2B, SLC11A2, SLC17A5, SLC1A1, SLC29A2, SLC35B2, SLC38A3, SLC44A2, SLC4A8, SLC6A9, SLC9A9, SLCO4C1, SLX1B, SMG5, SMIM14, SORT1, SREBF2, SRGAP2D, STARD3NL, STAT3, STC2, STING1, STXBP1, SUMO3, SV2A,
SYPL2, SYT7, TANC1, TGIF2-RAB5IF, THSD4, TM9SF4, TMC5, TMEM163, TMEM63C, TMT1B, TOB1, TTC39A, TTPAL, TULP3, ULBP2, VLDLR, VPS26C, VSX1, WFDC10B, WSB2, XBP1, YPEL2, ZCCHC2, ZHX2, ZMYND8

Set: Zmynd11 Opposing Ras-Responsive Ets2 GSE86239 1
Study: GSE86239
